Organism: Homo sapiens
Source: Enrichr library LINCS L1000 Chem Pert
Set type: genes differentially expressed after treatment with a drug or compound
Resource: https://clue.io/

Up-regulated or higher (111):
BCAN C11orf71 KDM4B ABCA1 RITA1 EIF5B ALOX5AP DERA ASIC2 CD4 ERLIN1 KLHL21 SLC25A14 CEP97 CCL25 CNTNAP2 SYNGR3 NOX4 ICAM3 PTK2B PHGDH PKLR GOLGA1 CAPRIN1 RABL6
DBH OARD1 GAPDH KIF18B HBB ADH5 PNLIPRP1 CCND3 EP300 CETN1 BMP7 HDC HSPH1 A4GALT IER3IP1 APOE SNHG32 HADHA ARHGEF3 AASS JUN UBQLN2 C11ORF48 ATP5MJ ISG20L2
ALDOB TMEM258 APPBP2 ANKRD17 HLA-DRB4 ATAD2 CYP46A1 ADCY2 LOXL1 ATP11B FERRY3 CLN8 PKP3 DTNA ENTREP3 CACNA1D CCDC25 CCDC59 SH3BP5 EDEM3 NALF2 HAX1 HACL2 DDX28 DMAC2
ITGB3BP ALDH1A3 KNG1 DNAI2 HNRNPA3 LYRM1 HAVCR1 ANP32A CDHR1 IL6ST SPACA9 CDH15 CLN3 ERGIC3 AKAP9 NPR2 GRIK1 COQ8B STK25 PRCP NR0B1 TCERG1 LSM14A TBC1D1 MELK
GBE1 PPIL2 HSD17B11 DDB1 HNRNPDL PTPN22 ATXN2L ZNF132 EOLA1 DPM2 TCF12

Down-regulated or lower (129):
ACOT9, ACSL5, ADAM5, ADAMTS7, ADAMTS8, AFF1, AGRN, AKR1C1, AKT1, ALDH4A1, ALDH6A1, APMAP, APOC4, APOE, ARHGAP35, ARHGEF7, ARIH2, ARL4A, ASB1, ASGR2, ASMT, ATF5, ATP6V0A1, ATP6V0C, ATXN1,
AURKA, BCAM, BCAT1, BCS1L, BEND5, BIN1, BRCA1, BTN3A1, C19orf53, CALU, CAPN2, CCNC, CD164, CD320, CD84, CDC14A, CDC25A, CDC42, CDK2, CDKL3, CDR1, CDS2, CETN3, CLSPN, CMA1,
CMPK1, CNOT4, COMT, COPB2, CPNE1, CPNE3, CPSF7, CTNNA1, CTSE, CTTN, DDX19A, DEPP1, DFFA, DKC1, DNAJC9, DOCK9, EFCAB11, EGR1, EPRS1, ERBB2, ETS2, FN3K, FUT9, FXYD7, FZD1,
GK, GLP1R, GPER1, HESX1, HLA-DMA, HLA-DRA, HMBS, HNRNPL, ID2, IFRD2, IFT122, IFT74, IKBKB, INTS3, KARS1, KCNJ13, KCNJ14, KPNB1, KRT31, KYAT3, LINC01565, ME2, MINDY2, MSH6, MTERF3,
MTFR1, NIBAN1, NRG1, NT5DC2, NUP205, NUP210, PAFAH1B1, PIK3R3, PLXND1, PPP2R5D, PROS1, PSME1, PTK2, SMNDC1, SNTB2, SPTAN1, TARBP1, TATDN2, TENT4A, TGFBR2, TRAPPC6A, UBE3C, VIPAS39, ZMYM2, ZNF783,
ZNF79, ZNHIT2, ZNHIT6, ZSCAN16

Gene set: CPC001 VCAP 24H-cucurbitacin i-10.0
